Organism: Homo sapiens
Source: Enrichr library LINCS L1000 Chem Pert
Set type: genes differentially expressed after treatment with a drug or compound
Resource: https://clue.io/

Up-regulated or higher (40):
NQO2, BRD3OS, PRLH, TNFAIP8, RNF34, RITA1, SPPL2B, AP1S1, IQCH, PTMA, MSX1, NREP, OLFML2B, ACAA2, RFPL2, L1CAM, ZNF586, DICER1, VEGFA, BSPRY, HSPH1, PTK2B, FAH, CUL9, MYLK,
AMZ2, HSP90B1, KCNMA1, CRY2, ACAN, TGM2, ZFAND5, PHGDH, PPP1R14B, AKAP8L, PPID, ATP6V0E1, IGHM, ATP2A3, IGFBP1

Down-regulated or lower (32):
AMACR, AQP1, ARID5B, ARPC2, ASAP2, ASCL3, ATXN10, AURKA, BHLHE40, C2, CARMIL1, CCDC33, CCDC40, CCL5, CDK10, CDKN2D, CEP85, CHN2, CPOX, CYLD, DAXX, DCP1A, DLEC1, ECEL1, ETF1,
FASTKD2, HSPG2, IARS2, LHCGR, NOS3, PIN1, RFX5

Gene list: CPC012 PC3 6H-BRD-K03736784-10.0
